# CPC006 A375 6H-tg101348-11.1

Organism: Homo sapiens
Source: Enrichr library LINCS L1000 Chem Pert
Set type: genes differentially expressed after treatment with a drug or compound
Resource: https://clue.io/

Up-regulated or higher (86):
- ABR (ABR activator of RhoGEF and GTPase)
- DAP (death associated protein)
- MTF2 (metal response element binding transcription factor 2)
- DENND5B (DENN domain containing 5B)
- GCFC2 (GC-rich sequence DNA-binding factor 2)
- P4HA2 (prolyl 4-hydroxylase subunit alpha 2)
- AQP4 (aquaporin 4)
- ADCYAP1 (adenylate cyclase activating polypeptide 1)
- COL4A3 (collagen type IV alpha 3 chain)
- NR0B1 (nuclear receptor subfamily 0 group B member 1)
- PSMG1 (proteasome assembly chaperone 1)
- COPS8 (COP9 signalosome subunit 8)
- C5 (complement C5)
- ABI2 (abl interactor 2)
- ZCCHC24 (zinc finger CCHC-type containing 24)
- DYRK2 (dual specificity tyrosine phosphorylation regulated kinase 2)
- AURKB (aurora kinase B)
- LSM14A (LSM14A mRNA processing body assembly factor)
- EXOSC4 (exosome component 4)
- TCP11L1 (t-complex 11 like 1)
- KIF15 (kinesin family member 15)
- YME1L1 (YME1 like 1 ATPase)
- DECR2 (2,4-dienoyl-CoA reductase 2)
- ODR4 (odr-4 GPCR localization factor homolog)
- AKR1C2 (aldo-keto reductase family 1 member C2)
- FAH (fumarylacetoacetate hydrolase)
- MLLT11 (MLLT11 transcription factor 7 cofactor)
- HUS1 (HUS1 checkpoint clamp component)
- NOP10 (NOP10 ribonucleoprotein)
- PLPBP (pyridoxal phosphate binding protein)
- GTF2H3 (general transcription factor IIH subunit 3)
- FOXC2 (forkhead box C2)
- TAF1A (TATA-box binding protein associated factor, RNA polymerase I subunit A)
- GRN (granulin precursor)
- FBN1 (fibrillin 1)
- DPM2 (dolichyl-phosphate mannosyltransferase subunit 2, regulatory)
- FOSL2 (FOS like 2, AP-1 transcription factor subunit)
- ETV2 (ETS variant transcription factor 2)
- CALD1 (caldesmon 1)
- NOTCH1 (notch receptor 1)
- GAPDH (glyceraldehyde-3-phosphate dehydrogenase)
- PRCP (prolylcarboxypeptidase)
- HK1 (hexokinase 1)
- LAP3 (leucine aminopeptidase 3)
- SZRD1 (SUZ RNA binding domain containing 1)
- ABRAXAS2 (abraxas 2, BRISC complex subunit)
- MSX1 (msh homeobox 1)
- ECH1 (enoyl-CoA hydratase 1)
- GTF2H2B (general transcription factor IIH subunit 2B (pseudogene))
- BCL7C (BAF chromatin remodeling complex subunit BCL7C)
- CFAP298 (cilia and flagella associated protein 298)
- SYNRG (synergin gamma)
- PRKCQ (protein kinase C theta)
- APOE (apolipoprotein E)
- CAPN10 (calpain 10)
- ATAD2 (ATPase family AAA domain containing 2)
- NR0B2 (nuclear receptor subfamily 0 group B member 2)
- VWA7 (von Willebrand factor A domain containing 7)
- FKBP3 (FKBP prolyl isomerase 3)
- ATXN2L (ataxin 2 like)
- DCTD (dCMP deaminase)
- EI24 (EI24 autophagy associated transmembrane protein)
- C11orf71 (chromosome 11 open reading frame 71)
- RAD50 (RAD50 double strand break repair protein)
- NOP14-AS1 (NOP14 antisense RNA 1)
- ANKRD10 (ankyrin repeat domain 10)
- HMOX2 (heme oxygenase 2)
- CDKL3 (cyclin dependent kinase like 3)
- VCAM1 (vascular cell adhesion molecule 1)
- ARHGEF5 (Rho guanine nucleotide exchange factor 5)
- CHMP4A (charged multivesicular body protein 4A)
- APBB2 (amyloid beta precursor protein binding family B member 2)
- CSF2RA (colony stimulating factor 2 receptor subunit alpha)
- EGFR (epidermal growth factor receptor)
- APAF1 (apoptotic peptidase activating factor 1)
- BIRC2 (baculoviral IAP repeat containing 2)
- ELAC2 (elaC ribonuclease Z 2)
- MAIP1 (matrix AAA peptidase interacting protein 1)
- WASHC3 (WASH complex subunit 3)
- PTCD1 (pentatricopeptide repeat domain 1)
- LDAH (lipid droplet associated hydrolase)
- CFH (complement factor H)
- CD4 (CD4 molecule)
- GHR (growth hormone receptor)
- HFE (homeostatic iron regulator)
- ARF3 (ARF GTPase 3)

Down-regulated or lower (70):
BAHCC1 B3GALT1 CALU CEACAM5 MSH6 ADAM12 ATP2C1 AKT3 MELK GRIN1 DLGAP5 ARL3 FKBP1A ARSL CISD1 CCNF RUVBL1 CCL5 USP14 FTSJ1 GAPDH LINC01565 COG2 FDFT1 C2
PRL ALDOB EIF1AX PCM1 NRAS POP4 ASF1A CDX1 LPGAT1 RFX5 CASP3 ARHGAP25 BCL11A HLA-DMA AKR1A1 HOMER2 FAM153A SLC25A16 ZNRF4 FAM120A TACC2 GABRR2 AKIRIN2-AS1 CD6 ATP6V1D
HFE AP1M2 PTPN1 MYO1F ATXN1 DTX3 AKR1C1 SH3BP5 NPRL2 RAC2 AGK ABHD6 COPB2 EHMT1 DNAH17 CLIC3 CDKN1C FAM149B1 EFHD1 ADCY2
